Organism: Homo sapiens
Source: Harmonizome dataset LINCS L1000 CMAP Signatures of Differentially Expressed Genes for Small Molecules
Set type: small molecule perturbation
Association: gene-small molecule associations by differential expression of gene following small molecule perturbation
Measurement: gene expression by L1000 assay

Increased expression (66):
- 1060P11.3
- ANGPTL2 (angiopoietin like 2)
- ANKRD36B (ankyrin repeat domain 36B)
- ARNT2 (aryl hydrocarbon receptor nuclear translocator 2)
- ATP9A (ATPase phospholipid transporting 9A)
- CCND1 (cyclin D1)
- CDKN1A (cyclin dependent kinase inhibitor 1A)
- CEBPD (CCAAT enhancer binding protein delta)
- CHN2 (chimerin 2)
- COL11A1 (collagen type XI alpha 1 chain)
- COL3A1 (collagen type III alpha 1 chain)
- COL5A2 (collagen type V alpha 2 chain)
- CTSK (cathepsin K)
- CXCL10 (C-X-C motif chemokine ligand 10)
- DDX17 (DEAD-box helicase 17)
- DKK1 (dickkopf Wnt signaling pathway inhibitor 1)
- DUSP6 (dual specificity phosphatase 6)
- EDN1 (endothelin 1)
- ETHE1 (ETHE1 persulfide dioxygenase)
- FCGBP (Fc gamma binding protein)
- FCGRT (Fc gamma receptor and transporter)
- GJA1 (gap junction protein alpha 1)
- GSDMB (gasdermin B)
- H2AZ2 (H2A.Z variant histone 2)
- HMGB3 (high mobility group box 3)
- HSD17B11 (hydroxysteroid 17-beta dehydrogenase 11)
- HSD17B2 (hydroxysteroid 17-beta dehydrogenase 2)
- INSM1 (INSM transcriptional repressor 1)
- IRS2 (insulin receptor substrate 2)
- ITGB5 (integrin subunit beta 5)
- KCNJ2 (potassium inwardly rectifying channel subfamily J member 2)
- LOC100272216
- MACF1 (microtubule actin crosslinking factor 1)
- MAFF (MAF bZIP transcription factor F)
- MARCKS (myristoylated alanine rich protein kinase C substrate)
- MARCKSL1 (MARCKS like 1)
- MDK (midkine)
- MFAP2 (microfibril associated protein 2)
- MMP11 (matrix metallopeptidase 11)
- MMP2 (matrix metallopeptidase 2)
- MPDZ (multiple PDZ domain crumbs cell polarity complex component)
- N4BP2L1 (NEDD4 binding protein 2 like 1)
- PDGFD (platelet derived growth factor D)
- PPP1R9A (protein phosphatase 1 regulatory subunit 9A)
- PTPRE (protein tyrosine phosphatase receptor type E)
- PXDN (peroxidasin)
- PXMP2 (peroxisomal membrane protein 2)
- RGCC (regulator of cell cycle)
- RGS1 (regulator of G protein signaling 1)
- RGS16 (regulator of G protein signaling 16)
- RPS6KA5 (ribosomal protein S6 kinase A5)
- SOX11 (SRY-box transcription factor 11)
- SOX4 (SRY-box transcription factor 4)
- SPRY2 (sprouty RTK signaling antagonist 2)
- SPRY4 (sprouty RTK signaling antagonist 4)
- SULF1 (sulfatase 1)
- TCEA2 (transcription elongation factor A2)
- TMEM176B (transmembrane protein 176B)
- TMSB15A (thymosin beta 15A)
- TMSB15B (thymosin beta 15B)
- TNFSF10 (TNF superfamily member 10)
- TOX3 (TOX high mobility group box family member 3)
- VAT1 (vesicle amine transport 1)
- YPEL1 (yippee like 1)
- ZBED8 (zinc finger BED-type containing 8)
- ZBTB20 (zinc finger and BTB domain containing 20)

Decreased expression (77):
ABAT ADA ADAMTS1 ADGRG1 AK4 AKR1B10 ALB ALDOC APOA2 ARG2 ASNS BCAT1 BHLHE40 BNIP3 C7 CADM1 CALB1 CD24 CLU CTSC CTSZ CXCL8 CYP1B1 DDIT4 DNM1L
EGF EIF5A ELL2 ENPP2 ERAP2 FABP5 FAH FAM162A FKBP14 FOLR1 GALNT2 GPM6B HK2 IGFBP3 IL1R2 INSIG1 ITPR1 LOC100505650 MAL MLLT11 MT1X NFATC3 NKX3-1 NPR3 P2RX5
P4HA2 PAX8 PGM1 PLOD2 PSAT1 PSPH PTGDS QPRT RCAN1 RIOX2 SCARB1 SERPINE2 SFRP1 SLC2A1 SLC39A14 SLC7A5 SLPI SMYD3 SORD STC1 STC2 TARS1 TNS1 TUBA4A UCHL3
VDAC1 VLDLR

Gene list: BRD-K63068307_ZSTK-474_HA1E_24_h_1.11_um
